Organism: Mus musculus
Source: Enrichr library HDSigDB Mouse 2021
Set type: gene signatures collected for Huntington's disease research
Resource: https://www.hdinhd.org/

Genes (116):
- Cmtm4 (CKLF-like MARVEL transmembrane domain containing 4)
- Plac8 (placenta-specific 8)
- Mdfi (MyoD family inhibitor)
- Ifitm1 (interferon induced transmembrane protein 1)
- Anp32a (acidic nuclear phosphoprotein 32 family member A)
- Fat3 (FAT atypical cadherin 3)
- Eps8 (EGFR pathway substrate 8)
- Rpn1 (ribophorin I)
- Mgl2 (macrophage galactose N-acetyl-galactosamine specific lectin 2)
- Rdh10 (retinol dehydrogenase 10 (all-trans))
- Slc14a1 (solute carrier family 14 (urea transporter), member 1)
- Zfp30 (zinc finger protein 30)
- Sec63 (SEC63 homolog, protein translocation regulator)
- Reps2 (RALBP1 associated Eps domain containing protein 2)
- Pla2g2d (phospholipase A2, group IID)
- Hbegf (heparin-binding EGF-like growth factor)
- Pf4 (platelet factor 4)
- Cytip (cytohesin 1 interacting protein)
- Sh3bgrl2 (SH3 domain binding glutamic acid-rich protein like 2)
- Clta (clathrin light chain A)
- Sfi1 (Sfi1 homolog, spindle assembly associated (yeast))
- Rras2 (RAS oncogene related 2)
- Hdac9 (histone deacetylase 9)
- Ccl2 (C-C motif chemokine ligand 2)
- Dpp3 (dipeptidylpeptidase 3)
- Itga4 (integrin alpha 4)
- Dnajb1 (DnaJ heat shock protein family (Hsp40) member B1)
- Zbtb10 (zinc finger and BTB domain containing 10)
- Cp (ceruloplasmin)
- Plekhg5 (pleckstrin homology and RhoGEF domain containing G5)
- St8sia4 (ST8 alpha-N-acetyl-neuraminide alpha-2,8-sialyltransferase 4)
- Map10 (microtubule-associated protein 10)
- Psd3 (pleckstrin and Sec7 domain containing 3)
- Arl4d (ADP-ribosylation factor-like 4D)
- Bmp2 (bone morphogenetic protein 2)
- Gda (guanine deaminase)
- Oas2 (2'-5' oligoadenylate synthetase 2)
- Lrg1 (leucine-rich alpha-2-glycoprotein 1)
- Folr2 (folate receptor beta)
- Gzma (granzyme A)
- Cfp (complement factor properdin)
- Abhd1 (abhydrolase domain containing 1)
- Meak7 (MTOR associated protein, eak-7 homolog)
- Selplg (selectin, platelet (p-selectin) ligand)
- Apoe (apolipoprotein E)
- Zhx1 (zinc fingers and homeoboxes 1)
- Tfrc (transferrin receptor)
- Dab2 (disabled 2, mitogen-responsive phosphoprotein)
- Unc119 (unc-119 lipid binding chaperone)
- Ctnnd1 (catenin delta 1)
- Spring1 (SREBF pathway regulator in golgi 1)
- Spic (Spi-C transcription factor (Spi-1/PU.1 related))
- Rnf144b (ring finger protein 144B)
- Ccn1 (cellular communication network factor 1)
- Ms4a7 (membrane-spanning 4-domains, subfamily A, member 7)
- Ccr6 (C-C motif chemokine receptor 6)
- Eps8l1 (EPS8 signaling adaptor L1)
- Gpx3 (glutathione peroxidase 3)
- Baalc (brain and acute leukemia, cytoplasmic)
- Arsb (arylsulfatase B)
- Kcnq1ot1 (KCNQ1 overlapping transcript 1)
- Plbd1 (phospholipase B domain containing 1)
- Lyve1 (lymphatic vessel endothelial hyaluronan receptor 1)
- Sash1 (SAM and SH3 domain containing 1)
- Spred2 (sprouty-related EVH1 domain containing 2)
- Ccl24 (C-C motif chemokine ligand 24)
- Chtf8 (CTF8, chromosome transmission fidelity factor 8)
- Nhsl2 (NHS like 2)
- Mcc (mutated in colorectal cancers)
- Arih2os (ariadne RBR E3 ubiquitin protein ligase 2, opposite strand)
- Ccl7 (C-C motif chemokine ligand 7)
- Spryd3 (SPRY domain containing 3)
- Cd36 (CD36 molecule)
- Elp4 (elongator acetyltransferase complex subunit 4)
- Clec4d (C-type lectin domain family 4, member d)
- Ehd4 (EH-domain containing 4)
- Cxcr4 (C-X-C motif chemokine receptor 4)
- Cplx1 (complexin 1)
- Kmo (kynurenine 3-monooxygenase)
- Hebp1 (heme binding protein 1)
- Gprc5c (G protein-coupled receptor, family C, group 5, member C)
- Slpi (secretory leukocyte peptidase inhibitor)
- S100a6 (S100 calcium binding protein A6 (calcyclin))
- B3galnt1 (UDP-GalNAc:betaGlcNAc beta 1,3-galactosaminyltransferase, polypeptide 1)
- Pla2g7 (phospholipase A2, group VII (platelet-activating factor acetylhydrolase, plasma))
- Nod2 (nucleotide-binding oligomerization domain containing 2)
- Prr7 (proline rich 7 (synaptic))
- Fahd1 (fumarylacetoacetate hydrolase domain containing 1)
- Siah2 (siah E3 ubiquitin protein ligase 2)
- Cd74 (CD74 antigen (invariant polypeptide of major histocompatibility complex, class II antigen-associated))
- Tet1 (tet methylcytosine dioxygenase 1)
- Itgb7 (integrin beta 7)
- Fzd7 (frizzled class receptor 7)
- Sh3bgrl (SH3-binding domain glutamic acid-rich protein like)
- Anks6 (ankyrin repeat and sterile alpha motif domain containing 6)
- Rara (retinoic acid receptor, alpha)
- Urb2 (URB2 ribosome biogenesis 2 homolog (S. cerevisiae))
- Myo5a (myosin VA)
- Cd28 (CD28 antigen)
- Mrc1 (mannose receptor, C type 1)
- S100a11 (S100 calcium binding protein A11)
- Il1r2 (interleukin 1 receptor, type II)
- Ifitm2 (interferon induced transmembrane protein 2)
- Orai1 (ORAI calcium release-activated calcium modulator 1)
- Pigt (phosphatidylinositol glycan anchor biosynthesis, class T)
- Sema4b (sema domain, immunoglobulin domain (Ig), transmembrane domain (TM) and short cytoplasmic domain, (semaphorin) 4B)
- Cxcr3 (C-X-C motif chemokine receptor 3)
- Cxcl3 (C-X-C motif chemokine ligand 3)
- F13a1 (coagulation factor XIII, A1 subunit)
- C2 (complement C2)
- Rps9 (ribosomal protein S9)
- Epor (erythropoietin receptor)
- Kcnmb4 (potassium large conductance calcium-activated channel, subfamily M, beta member 4)
- Jund (jun D proto-oncogene, AP-1 transcription factor subunit)
- Ms4a4a (membrane-spanning 4-domains, subfamily A, member 4A)
- Itga6 (integrin alpha 6)

Gene set: Young Microglia-Enriched Genes In Mouse Cortex PMID23954174
Study: PMID:23954174
